CPC001 VCAP 24H-naproxen-10.0
Homo sapiens, Enrichr library LINCS L1000 Chem Pert

Set type: genes differentially expressed after treatment with a drug or compound
Resource: https://clue.io/

Up-regulated or higher (11):
- ADAMTS2 (ADAM metallopeptidase with thrombospondin type 1 motif 2)
- AGL (amylo-alpha-1,6-glucosidase and 4-alpha-glucanotransferase)
- ANXA11 (annexin A11)
- BCAT1 (branched chain amino acid transaminase 1)
- BCLAF1 (BCL2 associated transcription factor 1)
- CALM1 (calmodulin 1)
- DOK4 (docking protein 4)
- DYRK1B (dual specificity tyrosine phosphorylation regulated kinase 1B)
- FLT1 (fms related receptor tyrosine kinase 1)
- FN1 (fibronectin 1)
- GCAT (glycine C-acetyltransferase)

Down-regulated or lower (23):
SSTR3, MSX1, SOX11, PLXDC1, SFRP1, SPINK2, SLC22A1, IFRD1, RREB1, RPL18, RNASEH2A, RAD50, INTS9, EHMT1, RPA1, SERPINB13, JMJD7, FAM149B1, SLC3A2, PLXNA1, PRX, PRKCI, DNMT1
